Organism: Homo sapiens
Source: Harmonizome dataset Tahoe Therapeutics Tahoe 100M Perturbation Atlas
Set type: drug perturbation
Association: gene-drug perturbation associations by differential expression of gene following drug perturbation
Measurement: gene expression by RNA-seq

Increased expression (100):
PDE4D GAPDH EGFR NFAT5 EXT1 GBE1 TXNRD1 ZBTB20 POTEF VCL PRELID2 SLC38A2 ZFAND3 ANK2 EEF1A1 ADAM10 EVI5 PDGFC ZNF608 FNIP1 TTC3 PYGB SAMD4A CITED2 NCEH1
SOX6 ADAM9 PKM METTL15 ITCH TJP1 RBM26 PPP3CA TMEM65 SQSTM1 GOLGA4 ZCCHC7 SBF2 IMMP2L LPP HM13 MBD5 SMYD3 VIM ASPH SERPINB1 ENO1 NUP58 TMSB10 HERC4
DENND4A TAS2R14 SENP6 N4BP2L2 JMJD1C VMP1 COG6 ITGB1 USP34 TBL1XR1 LDHA MEF2A GLS2 DSCAM NPAS2 PLK2 PTEN CLTC CTNNA1 CCNL1 MNAT1 PCBP2 FHIT APLP2 RALGAPA2
PPP2R2A PMM2 RERE TBC1D22A SLC7A1 PTPRG FER MYCBP2 PRDX2 PTK2 RFX7 SMG1 EFNA5 UBR5 FXR1 RBM39 SLC7A11 ATP2A2 BRD2 CAMTA1 GOSR2 PIAS2 ZNF217 MED13 VPS13B

Decreased expression (100):
- PTMA (prothymosin alpha)
- HSP90B1 (heat shock protein 90 beta family member 1)
- AHNAK (AHNAK nucleoprotein)
- BMP10 (bone morphogenetic protein 10)
- HSP90AA1 (heat shock protein 90 alpha family class A member 1)
- TMSB4X (thymosin beta 4 X-linked)
- NAV2 (neuron navigator 2)
- MKI67 (marker of proliferation Ki-67)
- TPT1 (tumor protein, translationally-controlled 1)
- B3GALT1 (beta-1,3-galactosyltransferase 1)
- TOP2A (DNA topoisomerase II alpha)
- NAP1L1 (nucleosome assembly protein 1 like 1)
- DLG1 (discs large MAGUK scaffold protein 1)
- WSB1 (WD repeat and SOCS box containing 1)
- KPNB1 (karyopherin subunit beta 1)
- HSPA5 (heat shock protein family A (Hsp70) member 5)
- CALM2 (calmodulin 2)
- KDM3A (lysine demethylase 3A)
- CENPF (centromere protein F)
- KHDRBS1 (KH RNA binding domain containing, signal transduction associated 1)
- ARL6IP1 (ARL6 interacting reticulophagy regulator 1)
- RPL26 (ribosomal protein L26)
- RPLP1 (ribosomal protein lateral stalk subunit P1)
- SSBP2 (single stranded DNA binding protein 2)
- RPL35A (ribosomal protein L35a)
- ANXA1 (annexin A1)
- FOXP1 (forkhead box P1)
- GALNT5 (polypeptide N-acetylgalactosaminyltransferase 5)
- ZEB1 (zinc finger E-box binding homeobox 1)
- RPL34 (ribosomal protein L34)
- BCOR (BCL6 corepressor)
- HSPH1 (heat shock protein family H (Hsp110) member 1)
- HSPB1 (heat shock protein family B (small) member 1)
- ARID4B (AT-rich interaction domain 4B)
- NUCKS1 (nuclear casein kinase and cyclin dependent kinase substrate 1)
- SMC4 (structural maintenance of chromosomes 4)
- RPS24 (ribosomal protein S24)
- HNRNPA2B1 (heterogeneous nuclear ribonucleoprotein A2/B1)
- PRKDC (protein kinase, DNA-activated, catalytic subunit)
- TAF1D (TATA-box binding protein associated factor, RNA polymerase I subunit D)
- RSRC2 (arginine and serine rich coiled-coil 2)
- NFIA (nuclear factor I A)
- TUBB4B (tubulin beta 4B class IVb)
- SF3B2 (splicing factor 3b subunit 2)
- USP3 (ubiquitin specific peptidase 3)
- SEMA3A (semaphorin 3A)
- HNRNPU (heterogeneous nuclear ribonucleoprotein U)
- SMC3 (structural maintenance of chromosomes 3)
- S100A4 (S100 calcium binding protein A4)
- EBNA1BP2 (EBNA1 binding protein 2)
- RPS8 (ribosomal protein S8)
- MYOF (myoferlin)
- HMGB1 (high mobility group box 1)
- MYL12B (myosin light chain 12B)
- RPL38 (ribosomal protein L38)
- RRM2 (ribonucleotide reductase regulatory subunit M2)
- KIF5B (kinesin family member 5B)
- HNRNPD (heterogeneous nuclear ribonucleoprotein D)
- BZW1 (basic leucine zipper and W2 domains 1)
- PRPF40A (pre-mRNA processing factor 40A)
- RPLP0 (ribosomal protein lateral stalk subunit P0)
- GSE1 (Gse1 coiled-coil protein)
- ANLN (anillin, actin binding protein)
- UNC13A (unc-13 homolog A)
- S100A6 (S100 calcium binding protein A6)
- OGA (O-GlcNAcase)
- EIF3A (eukaryotic translation initiation factor 3 subunit A)
- FAM13A (family with sequence similarity 13 member A)
- ZNF438 (zinc finger protein 438)
- PDE7B (phosphodiesterase 7B)
- ASPM (assembly factor for spindle microtubules)
- SLC1A3 (solute carrier family 1 member 3)
- RPL23 (ribosomal protein L23)
- MYO5C (myosin VC)
- RPL4 (ribosomal protein L4)
- RRBP1 (ribosome binding protein 1)
- RPL37A (ribosomal protein L37a)
- RPL19 (ribosomal protein L19)
- DENND1A (DENN domain containing 1A)
- S100A10 (S100 calcium binding protein A10)
- GLI2 (GLI family zinc finger 2)
- IRF2BP2 (interferon regulatory factor 2 binding protein 2)
- CSE1L (chromosome segregation 1 like)
- PFKFB4 (6-phosphofructo-2-kinase/fructose-2,6-biphosphatase 4)
- EIF4A1 (eukaryotic translation initiation factor 4A1)
- FAM162A (family with sequence similarity 162 member A)
- PUM2 (pumilio RNA binding family member 2)
- RPS6 (ribosomal protein S6)
- RPL13A (ribosomal protein L13a)
- DYRK1A (dual specificity tyrosine phosphorylation regulated kinase 1A)
- PRC1 (protein regulator of cytokinesis 1)
- XPO1 (exportin 1)
- RAD21 (RAD21 cohesin complex component)
- SYNE2 (spectrin repeat containing nuclear envelope protein 2)
- YBX3 (Y-box binding protein 3)
- GNAS (GNAS complex locus)
- KIF18B (kinesin family member 18B)
- CKAP2 (cytoskeleton associated protein 2)
- NOP56 (NOP56 ribonucleoprotein)
- LMNA (lamin A/C)

Gene list: Voriconazole_SNU-1
Voriconazole perturbation in SNU-1 cell line (Tahoe Therapeutics)
